Hesperidin_SW 1271
Homo sapiens, Harmonizome dataset Tahoe Therapeutics Tahoe 100M Perturbation Atlas

Hesperidin perturbation in SW 1271 cell line (Tahoe Therapeutics)

Set type: drug perturbation
Association: gene-drug perturbation associations by differential expression of gene following drug perturbation
Measurement: gene expression by RNA-seq

Increased expression (100):
FNDC3B HIVEP2 FMNL2 AHNAK ABTB2 SERPINE2 BIRC3 KCNMA1 NPM1 SVIL HSP90AB1 WAC PITPNC1 ERC2 IFIT2 IRAK2 ANXA2 PLOD2 TPT1 PALM2AKAP2 BZW1 NAV2 HMGA2 EGFR NFKB1
DSCAM RPLP1 IER3 NUP58 BIRC2 SOD2 MMAB TRIO SNX14 ERO1A YWHAZ MYO9A HNRNPA2B1 SPOCK1 ATP13A3 ADAM17 ITGA2 SFTPA2 ZNF292 SPATS2L MARCKS ANXA5 MAP3K2 HNRNPU EEF1A1
BOD1L1 MARK3 BMPR2 TOP2B ELF2 DYRK1A EIF4G2 PDIA6 ZBTB20 COPB1 USP3 UBE2D3 DNAJC1 DCBLD2 SAMD4A CDK17 NAP1L1 SH3KBP1 RAI14 AP3S1 IFIT3 PARD3 PMEPA1 CALM2 NT5E
PGK1 MAP3K5 URI1 EIF3E NFKBIA KLF6 DHX9 UBE2E1 PNRC1 RBM33 TBL1XR1 SMAD3 ZBTB1 RPL26 YWHAG ZFAND6 PRSS23 SPNS1 FOXO3 POGLUT3 IGF2BP2 RAD21 ATP1B1 EPN2 IFRD1

Decreased expression (100):
GAPDH, TMSB10, IGFBP3, PTMA, PHLDB2, DERA, EGR1, YBX3, HILPDA, ANKRD28, ATM, PHIP, CENPF, TOP2A, DIAPH3, SMC4, MT2A, IGF2, VIM, NF1, NUCKS1, ABL1, TXNIP, POLR2A, STARD13,
ZNF609, UQCRB, H3-3B, TMF1, RBM25, BRAF, TAOK1, NKTR, AKAP9, KIAA1328, STK4, MAPKAP1, SAFB2, CCDC14, NBEAL1, EEF1D, CEP290, MBNL1, RPL11, BASP1, LOC112694756, H1-0, RPS6, RPL35A, MKI67,
GNAS, ZCCHC7, TM4SF1, BAZ2A, NSRP1, FTL, TMEM263, EIF4A1, HDAC9, PRKCE, FLNB, DDX5, DNER, NXN, SETD5, HMGA1, TNRC18, SRSF11, GLCCI1, ZMYND8, HJURP, TPI1, SRGAP1, SEMA3C, WNK1,
KLC1, ARID4B, BSG, RPS23, FNDC3A, PCNX4, ANKRD11, RPS3, ENO2, PTBP2, VCL, GAS2L3, EXOC5, VPS13C, FNBP1, SEPTIN7, NEDD4, YBX1, ATRX, SQSTM1, HNRNPUL1, BHLHE40, RPS17, FOS, CALM1
